Organism: Homo sapiens
Source: DSigDB
Evidence: expression signature from Connectivity Map microarrays

Up in PC3 cells (1):
- LINC00273 (long independently transcribed non-coding RNA 273)

Compound: betonicine
